Imiquimod (maleate)_RPMI-7951
Homo sapiens, Harmonizome dataset Tahoe Therapeutics Tahoe 100M Perturbation Atlas

Imiquimod (maleate) perturbation in RPMI-7951 cell line (Tahoe Therapeutics)

Set type: drug perturbation
Association: gene-drug perturbation associations by differential expression of gene following drug perturbation
Measurement: gene expression by RNA-seq

Increased expression (100):
STC1, FNDC3B, HIF1A, GBE1, PGK1, ZNF292, NAMPT, CENPF, MCTP2, UBR5, NAV2, HSP90AB1, EYA1, HSPA5, KDM3A, TFG, P4HA1, DSCAM, PDE4D, ANLN, FAM13A, XPO1, USP3, TOP2A, RLF,
ITGB1, CD109, RBM39, PLOD2, SPAG9, YEATS2, ELL2, MAP3K2, BRWD3, PTPN14, AFAP1, OGA, CALM2, STAT1, KMT2E, YWHAQ, AHNAK, MYH9, ESYT2, ERO1A, MEF2A, CEMIP, NGLY1, DOCK7, ANKRD11,
ZMYND8, H1-0, BBX, AP3B1, RB1CC1, PPP2R2A, SNAP25, FOXJ3, RYBP, MINDY2, MYOF, ZNF148, SEPTIN7, NBAS, ZEB2, BIRC6, PUM2, MAP4, CTNNB1, USP37, MACF1, NCKAP1, HELZ, USP9X, CLIP4,
TPX2, TNKS, RAD21, MKI67, GPCPD1, INPP4B, ARHGAP35, SUCO, APP, SYNCRIP, SETD5, KDM6A, SLC25A36, ATP13A3, TRIO, PPME1, ITCH, NUP58, CENPE, LSM14A, CKAP5, ARRDC3, KCNMA1, HNRNPA2B1, TP53BP1

Decreased expression (100):
- VIM (vimentin)
- GAPDH (glyceraldehyde-3-phosphate dehydrogenase)
- MT2A (metallothionein 2A)
- FTL (ferritin light chain)
- SPARC (secreted protein acidic and cysteine rich)
- TMSB10 (thymosin beta 10)
- NDRG1 (N-myc downstream regulated 1)
- B2M (beta-2-microglobulin)
- SERPINE1 (serpin family E member 1)
- EGR1 (early growth response 1)
- COL6A1 (collagen type VI alpha 1 chain)
- RAB7A (RAB7A, member RAS oncogene family)
- COL1A1 (collagen type I alpha 1 chain)
- HLA-B (major histocompatibility complex, class I, B)
- IFI6 (interferon alpha inducible protein 6)
- IGFBP3 (insulin like growth factor binding protein 3)
- RPS19 (ribosomal protein S19)
- POTEF (POTE ankyrin domain family member F)
- ITPR1 (inositol 1,4,5-trisphosphate receptor type 1)
- EXT1 (exostosin glycosyltransferase 1)
- PSD3 (pleckstrin and Sec7 domain containing 3)
- COL5A1 (collagen type V alpha 1 chain)
- IFITM3 (interferon induced transmembrane protein 3)
- RPLP1 (ribosomal protein lateral stalk subunit P1)
- NAV1 (neuron navigator 1)
- ABL2 (ABL proto-oncogene 2, non-receptor tyrosine kinase)
- VEGFA (vascular endothelial growth factor A)
- COL6A2 (collagen type VI alpha 2 chain)
- RPL23 (ribosomal protein L23)
- RPS21 (ribosomal protein S21)
- RPL37A (ribosomal protein L37a)
- FRMD4A (FERM domain containing 4A)
- TGFBI (transforming growth factor beta induced)
- TIMP1 (TIMP metallopeptidase inhibitor 1)
- ZSWIM6 (zinc finger SWIM-type containing 6)
- TNNC1 (troponin C1, slow skeletal and cardiac type)
- RPL28 (ribosomal protein L28)
- RPS3 (ribosomal protein S3)
- COL5A3 (collagen type V alpha 3 chain)
- RPS8 (ribosomal protein S8)
- HPCAL1 (hippocalcin like 1)
- RPL31 (ribosomal protein L31)
- PFN1 (profilin 1)
- RPLP2 (ribosomal protein lateral stalk subunit P2)
- RPL35A (ribosomal protein L35a)
- MARCKS (myristoylated alanine rich protein kinase C substrate)
- EIF1 (eukaryotic translation initiation factor 1)
- MMP14 (matrix metallopeptidase 14)
- SHISA5 (shisa family member 5)
- GLIS3 (GLIS family zinc finger 3)
- TGFB1 (transforming growth factor beta 1)
- RPL34 (ribosomal protein L34)
- CDH13 (cadherin 13)
- RPS12 (ribosomal protein S12)
- VCL (vinculin)
- LOC102724023 (glutamine amidotransferase class 1 domain containing 3B)
- RPS23 (ribosomal protein S23)
- RPS17 (ribosomal protein S17)
- SEC61G (SEC61 translocon subunit gamma)
- TMEM158 (transmembrane protein 158)
- FTH1 (ferritin heavy chain 1)
- COL1A2 (collagen type I alpha 2 chain)
- MCL1 (MCL1 apoptosis regulator, BCL2 family member)
- RABGEF1 (RAB guanine nucleotide exchange factor 1)
- RPL11 (ribosomal protein L11)
- RALY (RALY heterogeneous nuclear ribonucleoprotein)
- RPS29 (ribosomal protein S29)
- RPL12 (ribosomal protein L12)
- S100A9 (S100 calcium binding protein A9)
- RPS16 (ribosomal protein S16)
- HLA-C (major histocompatibility complex, class I, C)
- HLA-A (major histocompatibility complex, class I, A)
- RPL32 (ribosomal protein L32)
- RPS13 (ribosomal protein S13)
- LOC112694756 (uncharaterized LOC112694756)
- AGAP1 (ArfGAP with GTPase domain, ankyrin repeat and PH domain 1)
- RPL18 (ribosomal protein L18)
- S100A6 (S100 calcium binding protein A6)
- RPL9 (ribosomal protein L9)
- INTS6 (integrator complex subunit 6)
- TPI1 (triosephosphate isomerase 1)
- MYADM (myeloid associated differentiation marker)
- LOX (lysyl oxidase)
- S100A10 (S100 calcium binding protein A10)
- ECE1 (endothelin converting enzyme 1)
- RPL26 (ribosomal protein L26)
- SERF2 (small EDRK-rich factor 2)
- CCDC138 (coiled-coil domain containing 138)
- SH3BGRL3 (SH3 domain binding glutamate rich protein like 3)
- TPT1 (tumor protein, translationally-controlled 1)
- MT1X (metallothionein 1X)
- INHBA (inhibin subunit beta A)
- SLC38A2 (solute carrier family 38 member 2)
- RPS25 (ribosomal protein S25)
- S100A11 (S100 calcium binding protein A11)
- RPL36 (ribosomal protein L36)
- PSMA7 (proteasome 20S subunit alpha 7)
- IFI44L (interferon induced protein 44 like)
- ACTG1 (actin gamma 1)
- RPL19 (ribosomal protein L19)
